Organism: Homo sapiens
Source: BioGRID ORCS
Library: Human CRISPR Library v.1.1 (CRISPRn, knockout, Cas9)
Format: Pool, negative selection
Genes scored: 17995
Analysis: BAGEL
Hit criterion: Score.1 (Bayes Factor) > 0.0
Study: Behan FM (2019), PMID 30971826

Hits (1164):
ERGIC2, FAM86B1, H2BC18, LONP1, TUBB, GTF2E2, PSMA3, CDT1, THOC2, WDR33, VPS25, SF3B6, RPL8, RPL32, ACTR10, SKP1, SF3B3, XAB2, RPL12, SBDS, MAT2A, RPL30, POLR1F, BIRC5, RPL18A,
TUBGCP4, DTYMK, YRDC, EIF3F, SLU7, PCNA, PRELID3B, MAD2L1, PSMB6, NSF, UBL5, UBE2I, TYMS, TBC1D3F, SRSF3, SNRPF, SNRPE, SNRPD3, SF3B5, RPS7, RPS4X, RPS28, RPS19, RPS18, RPS15A,
RPS15, RPS14, RPL6, RPL34, RPL31, RPL26, RGPD6, RAN, PSMD11, PSMA6, PSMA1, PRPF38A, PPWD1, POLR2B, PHF5A, SNU13, LSM5, H2BC9, DHFR, CDK1, CDC27, BCL2L2-PABPN1, BANF1, TFAP2C, RPL5,
RPL3, DHDDS, DNM2, AURKB, KIF23, GINS2, PHB2, UBR4, RBM39, PHB1, IARS1, PUF60, ATP6V0D1, RPS12, SRP19, RPS11, CDC37, KARS1, RPL11, UBA52, RPS23, POLR2A, RPA1, SRP54, RPS29,
SMU1, POLR2D, PSMD6, NEDD1, RPS3, HMGCS1, SNRPA1, RPL13, ATP6V0C, SSU72, HNRNPK, PRMT1, ABCE1, PRPF31, ACTB, YARS1, EEF2, PDPK1, RPL37A, COPS2, ATP6V1A, RBBP4, DHX9, CAD, RPS16,
POLR2F, SARS1, NAA50, MAK16, SPC25, PSMC5, TPX2, HINFP, SNRPD1, ERH, PRELID1, RPS21, RPS20, SF3A3, KRTAP9-6, EIF3G, CTDP1, SKA1, NCAPD2, RPL15, PRPS1, HAUS1, KIF18A, CPSF3, HAUS3,
SRSF1, ARIH1, TCEAL7, ACTL6A, H2BC4, FAU, FIP1L1, RPA3, EIF1AX, GTPBP4, TARDBP, SRSF7, ANAPC10, DDX56, NAPA, CCNK, TIMM13, POLD1, RRM1, BIRC6, LTO1, HSPA9, VCP, TUBA1B, NDUFC2-KCTD14,
CENPM, NUDT21, LSM3, ISCU, SRSF2, SEC61A1, SPC24, LCE1E, GSPT1, USP17L5, SNRNP35, HARS1, H2BC7, RPL17, GINS4, CENPK, RPLP1, EIF5A, EIF3E, RPS8, POP5, CARS1, ISY1, HNRNPU, LSM7,
SDE2, RACK1, RBMX, POLR3B, TIMM23, KCTD10, CSNK1A1, PRPF40A, POLR2C, ESPL1, PSMB3, HAUS7, CKAP5, PSMA5, PRPF19, SF1, DUT, RPL27A, EIF4E, GTF2B, DARS1, CNOT3, COPB2, KIF11, MFAP1,
SART3, PSMA2, RBX1, PLK4, COPS5, H2BC3, ERBB3, EIF2B3, EIF1, GINS1, RHEB, FOXA1, CDC7, NIFK, ERBB2, C2orf76, CHMP2A, CHAF1B, CPSF2, DMAP1, RUVBL2, NUP155, OGT, EIF4A1, TTC27,
CDC16, VMP1, PRPF4, HEATR1, FARSB, NIP7, UBA2, EIF2B2, GPN2, ACO2, ARL2, WEE1, NUP85, NUP58, SNRPG, PSMB4, PAM16, USP39, RPL22, TARS1, COPB1, LSM4, GYPE, RPL23, CCT8,
COPS8, SMC4, CWC22, INTS11, KRTAP9-2, INTS9, PGD, DEFB114, CLTC, CSE1L, EIF2B4, MCL1, PMF1, SEC61G, ZBTB35, RPS24, POLR3A, TUBGCP2, VPS37A, PDCD11, DNAJA3, PLK1, TNPO1, PSMC6, LSM2,
TUT1, TSG101, UBA6, HAUS4, ATP5F1A, RPSA, QARS1, ELL, SAE1, GTF3C1, DHX16, CDK9, NUF2, SFPQ, SNAP23, DDX39B, COPS4, MED6, DDX47, RPL36, PSMD2, CRNKL1, ANKLE2, GRPEL1, GTF3C5,
TAF12, POLR2G, EFTUD2, PSMB5, PSMA4, CENPN, PCBP1, DKC1, NOP56, SMNDC1, CHAF1A, CCT2, CLP1, SOD1, PSMB7, HSPA8, MED20, TXNL4A, RTF2, RPL7L1, CNEP1R1, NCBP1, TSR2, PSMD12, SNRNP25,
RPS9, NAA38, KCMF1, PRC1, EIF2B5, MFN2, NCBP2, PPIL2, COPZ1, CHEK1, NARS1, CTCF, CDC45, PLRG1, IK, PSMC3, CENPW, MIS12, TUBA1C, EIF3D, RPS2, PSMA7, ZNF207, BRF2, UPF2,
EIF4A3, ELOC, PSMG4, RIOK1, DPH3, H2BC15, DIMT1, IGBP1, CENPE, SMG6, TAFAZZIN, LARS1, PSMB1, GMPS, RPL14, GABPB1, ATP6V1E1, BNIP1, MDN1, POLR2E, RPF2, UPF1, TRIAP1, POLR2H, DDX6,
SNAPC1, MT1E, FDX2, CDK11A, RFC5, ANAPC1, VPS28, DAD1, DHX37, PPP2CA, DHFR2, SUPT5H, CDC123, POLR2L, CDC23, KIN, XPO1, XRCC6, POMP, RPLP2, ARCN1, DDB1, NUP88, DHX15, ZNF69,
CCT4, DHX8, EIF3I, MED31, PFDN6, SNRPB, GBF1, UBTF, THOC3, HAUS5, MED14, IPO13, GET3, TOP1, CXCL11, TUBGCP3, NPLOC4, RPL18, PSMD13, MCM2, PMPCA, RPL4, CHORDC1, POP1, CFAP298,
IREB2, TNPO3, UBE2N, THOC5, POLR3F, GTF2F2, LTV1, PSMD14, MRPS10, TADA2B, NUP93, TICRR, HSPE1, MCM3AP, MCM7, POP4, RNF113A, UMPS, SMC6, DYNC1I2, STX4, NUTF2, DBR1, CCT3, HIGD1A,
YJU2B, CDC5L, RPS6, TAS2R46, NUP160, PWP2, SNRPD2, BRF1, AARS1, RRM2, MICOS10, UFD1, CCT6A, COPG1, URI1, RPS5, RPL7A, GNL3, RARS1, RPLP0, SMARCB1, RIOK2, KANSL2, ELOB, CDC20,
HJURP, PRPF38B, COPA, PPP4C, RCC1, NUBP1, WDR43, CDC73, VIRMA, RICTOR, PIK3CA, WARS1, GEMIN5, RPL10A, MCM6, SF3A1, SMARCA5, AQR, INTS2, ALG2, DDX54, RANGAP1, FBXW11, GET1, SNAPC3,
NSMCE4A, MED22, RPP38, PFDN2, TSR1, H2AC15, INTS8, PPP1CB, EXOSC3, PCID2, STX18, RUVBL1, PNO1, C9orf85, ARMC5, DENR, H2AC16, CSNK2A1, SNRNP200, PPP1R12A, TSLIG1, ATP6AP1, PSMG3, ANAPC4, POLD3,
STXBP3, RAB10, RRP12, WDR70, RBM17, MLST8, SNRPB2, MYC, RNMT, PSMD1, RINT1, NMD3, PABPC1, SUPT16H, H2BC13, DDX52, RNPS1, FARSA, PPP1R11, TUBG1, YJU2, SNAPC5, LCE2A, GPS1, RNF20,
RPP14, TANGO6, ATP6AP2, CDK4, DDX18, EXOSC9, H2BC5, RFC3, SF3A2, AP1B1, H2AC14, RCL1, SS18L2, PDRG1, ORC6, CRCP, RPL13A, NKAP, TACC3, NOP16, CIAO3, CCT7, H3C14, NPIPA5, CFAP20,
EFL1, GTF3C2, DDX10, THOC7, DTL, EIF2S3, LYRM7, SAP18, SNW1, NEDD8, HAUS2, YES1, TOP3A, H3C13, DAP3, SMC5, COPS6, PSMD7, NUP43, ASB3, YBX1, KPNB1, NUP205, RBM25, SRBD1,
SNRNP27, CDCA8, GGTLC2, KAT8, DHPS, POLR3C, CCT5, INCENP, TRIR, THAP5, LRPPRC, UTP18, AKR1B15, PRIM1, NOL6, NMT1, VPS4B, RPL24, PYROXD1, VAMP4, ADSS2, STRAP, PCBP2, SMC3, RACGAP1,
POLD2, DDX21, CLNS1A, PRPF8, GTF2A1, WAPL, CDK12, RPAP1, PPP1R15B, RPL35, METTL16, SUZ12, RBMX2, EIF3B, ELP3, SNAPC4, HUWE1, PPIL4, GARS1, SDAD1, HELLS, RBM22, ZCCHC9, ENY2, CENPI,
YAE1, ELP1, AKIRIN2, U2AF1, NSL1, UGT1A9, CHMP6, RPL21, VARS1, NLE1, KXD1, PRPF6, SRP68, FPGS, LCE2D, NDUFB9, ANAPC5, KRTAP4-2, POP7, RRP7A, ABCF1, NUP214, EXOSC2, SEH1L, PCYT1A,
BUD31, DHX36, MARS1, MCTS1, CSNK2B, TRMT112, SUPT4H1, TRAPPC8, CDC42, AAMP, C6orf62, ATAD1, EXOSC7, TFRC, BAZ1B, SPDL1, CHD4, MEPCE, NAT10, BYSL, NUS1, PTPN23, GTF2E1, VHL, AAGAB,
POLR1C, AFG3L2, ETF1, RPL27, ABHD17B, LRR1, RPAP2, AP2S1, NUDC, NUP62, SLC9B1, BRIX1, GINS3, PWP1, DNAJC17, PHAX, MED27, MORF4L1, RBBP6, SAP30BP, HNRNPC, KANSL3, RRP9, UTP15, CRLS1,
EIF3A, NARS2, TINF2, HDAC3, SEC13, TRNT1, NOB1, TIPIN, SNAPC2, H2BC6, TGIF1, SACM1L, ATP5F1B, XRN2, BUB3, PAK1IP1, NXF1, EIF2S2, ATP6V1D, FBXW7, NUP98, DDX46, ATXN10, TOP2A, HCFC1,
SLC20A1, PSMC1, SRP9, MTREX, EPRS1, VDAC2, TFIP11, RMP64, PDCD7, ISCA1, RWDD4, NCAPH2, POLR3E, MED18, DDX20, OOSP2, ALG11, RPS13, DDX51, POLR3H, PREB, SRRM1, FCGR1BP, TCP1, TONSL,
RNGTT, PPP2R2A, RBBP5, HTATSF1, TAF1B, ZRSR2, LAMTOR3, WDR75, RBM14, PMF1-BGLAP, CSNK2A3, PRPF3, PPAN, PRP4K, ACTR2, SDHB, MRPS31, KRTAP9-4, YKT6, DHX38, IDE, WDR12, POLR1B, SETD1A, PRPF18,
INTS4, TAF6, MRGBP, BANP, CSTF3, BMS1, TOMM40, CENPA, ARF4, U2AF2, SKIC8, BCAS2, TUBGCP5, ADORA2A, CENATAC, U2SURP, RUMY4, CHCHD4, MED11, VPS16, MRPS33, DDX41, SPOUT1, BCCIP, CCNA2,
NRDE2, IPO11, PCYOX1L, ZNHIT2, EEF1A1, NHLRC2, DYNLRB1, NUP54, NCAPH, RBBP7, RFC4, EIF2S1, ASH2L, H2AC17, KRTAP4-12, RPL38, PAFAH1B1, SUDS3, CHMP7, SRSF6, ATP6V1H, ITGB5, PARL, HMGCR, PKM,
FCGR1A, TMEM258, FBXO11, AGAP6, NUP133, UBA1, TMEM236, CENPC, SLC35B1, SPDEF, NFYC, NAMPT, EIF4G1, UBB, RPTOR, FSAF1, TRAPPC11, ELP5, IMMT, UBE3D, ARHGAP11A, LCE2B, LCE1A, RMI1, SYMPK,
RAD17, OTOP1, CACTIN, GTF3C4, BAP1, LCE2C, POLR2I, FRG2B, ALG10, DYRK1A, ERCC3, MVD, DYNC1H1, CSH1, THOC1, UBAP1, XRCC5, SNRNP48, THAP1, GPN1, NOC4L, VPS18, CTPS1, GTF3C3, RPL7,
ALYREF, TBCD, TBL3, WDR3, PPP2R3C, NOL12, H2BC21, LYRM4, SUPT6H, NFYB, TPTE2, SKA2, DBF4, USP10, DNM1L, COX7B, TAF1, TOPBP1, DOHH, HPR, PSMD4, EXOSC6, PKMYT1, NOTCH2NLA, FBXL3,
NUFIP1, TBL1XR1, NUDT4, RASA4, ESS2, CELSR2, FTSJ3, SSRP1, TRRAP, IDH3A, USP7, MT1H, ANLN, MTOR, ARGLU1, ACAT1, NDUFS5, IFITM3, RAE1, PSMG2, CRTC2, POLR3K, INTS12, MRPL42, EIF3C,
SRPRA, RBM8A, USPL1, H2BC8, MAX, CSTA, SGO1, HAUS6, TRAPPC5, ZSCAN4, BCLAF1, CIAO2B, MAPKAP1, SPTLC2, DONSON, H2BC11, AP2M1, CEP192, RSL1D1, FNBP4, NDC80, PALS2, CIAPIN1, MED4, RPS27A,
SENP6, EIF5AL1, TTC1, PNISR, EXOSC4, SLC35A3, ALDOC, LSM1, KIF4A, CHIC2, GLYATL1, SAAL1, BOD1L1, PPIA, POLR1A, SSX4, VDAC1, NSMCE1, DNAJC9, ZWINT, KRTAP4-11, MS4A13, NSA2, PIK3C3, ATP6V0B,
ISY1-RAB43, CCDC51, RPA2, SNRNP70, NSMCE3, GKAP1, SDHC, WDR5, ING3, PNN, CD36, CAPZB, HGS, NFS1, ATP6V1G1, BTLA, NAA15, EMC7, CTU2, USP5, ELP6, DCTN5, PPIL1, PTPN11, PISD,
MASTL, GET4, ZNF732, ANKHD1, NCAPD3, SNF8, NXF2, PGAM1, NUP50, PPP1R7, ZNF830, WDR25, ZNF83, HNRNPL, TIMM9, URM1, GART, FMC1-LUC7L2, POLE2, TAAR1, BRD4, SLC7A6OS, MBTD1, RPAP3, SMC1A,
RBM43, EIF4G2, TIMM44, GTF3A, SLC4A7, TXN, ELAC2, PSMC2, TAF10, MRPL37, ATR, TXNL4B, DSN1, SGF29, MRPL13, CPSF1, PGAM4, UTP20, UTP4, HEPN1, RPP30, PRAMEF5, SMG5, ACVR2A, KATNB1,
MARCHF5, EIF5, UQCRFS1, C9orf153, CPSF6, YPEL5, NELFB, ELP4, C1orf87, UBE2D3, MRPS11, SRCAP, EIF2B1, TAF1D, SRP14, GTF2A2, HSF1, ZNF335, POLR2K, TOMM22, TRAPPC3, FBXO5, ZFAND1, ZBTB11, NPAT,
GPN3, VPS33A, ADNP, SDHD, SMAD4, NOL10, CCDC174, MFN1, DDX42, CIRSR, TRPS1, IL18, LCE1C, RBBP8, GOSR2, MRPS27, DLD, COX7C, MZT1, H2AX, NT5C3B, OPA1, POLA2, HYPK, TMEM242,
PFN1, SCFD1, BDP1, RFPL4A, GSK3B, S100G, BET1, LGALS9, PSMC4, EDN1, NBAS, ATP5F1D, AATF, ZPR1

Screen: Cell-essential genes in AU565
Genes with a Scaled Bayesian Factor (BF) greater than 0 were identified as fitness genes (hits) for this cell line in this CRISPR screen. The modified BAGEL analysis computed gene-level BFs by the sgRNAs by averaging them instead of summing them. A 5% FDR threshold was used.
Cells: AU565 (Breast Cancer Cell Line)
Setup: Timecourse, 14 Days
Phenotype: cell proliferation
